HI-TOPK-032_MIA PaCa-2
Homo sapiens, Harmonizome dataset Tahoe Therapeutics Tahoe 100M Perturbation Atlas

HI-TOPK-032 perturbation in MIA PaCa-2 cell line (Tahoe Therapeutics)

Set type: drug perturbation
Association: gene-drug perturbation associations by differential expression of gene following drug perturbation
Measurement: gene expression by RNA-seq

Increased expression (100):
- PSD3 (pleckstrin and Sec7 domain containing 3)
- GAPDH (glyceraldehyde-3-phosphate dehydrogenase)
- TM4SF1 (transmembrane 4 L six family member 1)
- CAPRIN2 (caprin family member 2)
- BCAR3 (BCAR3 adaptor protein, NSP family member)
- MT1E (metallothionein 1E)
- WWTR1 (WW domain containing transcription regulator 1)
- SP100 (SP100 nuclear body protein)
- TPT1 (tumor protein, translationally-controlled 1)
- ZBTB38 (zinc finger and BTB domain containing 38)
- ANGPTL4 (angiopoietin like 4)
- AREG (amphiregulin)
- CFLAR (CASP8 and FADD like apoptosis regulator)
- UBC (ubiquitin C)
- HDAC9 (histone deacetylase 9)
- GCLM (glutamate-cysteine ligase modifier subunit)
- NCEH1 (neutral cholesterol ester hydrolase 1)
- PRELID2 (PRELI domain containing 2)
- ARHGAP5 (Rho GTPase activating protein 5)
- FMNL2 (formin like 2)
- VIM (vimentin)
- MT1X (metallothionein 1X)
- RPS12 (ribosomal protein S12)
- CD44 (CD44 molecule (IN blood group))
- ZDHHC14 (zDHHC palmitoyltransferase 14)
- BIRC3 (baculoviral IAP repeat containing 3)
- BNIP3L (BCL2 interacting protein 3 like)
- F2R (coagulation factor II thrombin receptor)
- TMSB4X (thymosin beta 4 X-linked)
- VCL (vinculin)
- HIVEP3 (HIVEP zinc finger 3)
- HPCAL1 (hippocalcin like 1)
- SVIL (supervillin)
- CXCL8 (C-X-C motif chemokine ligand 8)
- NTSR1 (neurotensin receptor 1)
- RPL38 (ribosomal protein L38)
- HOMER1 (homer scaffold protein 1)
- PLEKHA4 (pleckstrin homology domain containing A4)
- BICD1 (BICD cargo adaptor 1)
- NPM1 (nucleophosmin 1)
- SGMS2 (sphingomyelin synthase 2)
- RPS27A (ribosomal protein S27a)
- KCNMA1 (potassium calcium-activated channel subfamily M alpha 1)
- SOX9 (SRY-box transcription factor 9)
- NT5E (5'-nucleotidase ecto)
- LPP (LIM domain containing preferred translocation partner in lipoma)
- SON (SON DNA and RNA binding protein)
- EREG (epiregulin)
- RPS3 (ribosomal protein S3)
- EMP1 (epithelial membrane protein 1)
- KTN1 (kinectin 1)
- RUNX1 (RUNX family transcription factor 1)
- NPAS2 (neuronal PAS domain protein 2)
- CAPN2 (calpain 2)
- RPL37A (ribosomal protein L37a)
- SERPINB9 (serpin family B member 9)
- IGF2 (insulin like growth factor 2)
- LOC102724023 (glutamine amidotransferase class 1 domain containing 3B)
- SERPINB6 (serpin family B member 6)
- HSP90AB1 (heat shock protein 90 alpha family class B member 1)
- ATP2B4 (ATPase plasma membrane Ca2+ transporting 4)
- RPL26 (ribosomal protein L26)
- RPS17 (ribosomal protein S17)
- RPL12 (ribosomal protein L12)
- RPL36A (ribosomal protein L36a)
- NEK10 (NIMA related kinase 10)
- GNGT1 (G protein subunit gamma transducin 1)
- MB21D2 (Mab-21 domain containing 2)
- SRRM2 (serine/arginine repetitive matrix 2)
- PDE10A (phosphodiesterase 10A)
- S100A6 (S100 calcium binding protein A6)
- CALM2 (calmodulin 2)
- PHLDB2 (pleckstrin homology like domain family B member 2)
- ERCC1 (ERCC excision repair 1, endonuclease non-catalytic subunit)
- HLA-B (major histocompatibility complex, class I, B)
- BIRC2 (baculoviral IAP repeat containing 2)
- OSBPL8 (oxysterol binding protein like 8)
- RPL32 (ribosomal protein L32)
- SQSTM1 (sequestosome 1)
- CMIP (c-Maf inducing protein)
- RFFL (ring finger and FYVE like domain containing E3 ubiquitin protein ligase)
- HIVEP2 (HIVEP zinc finger 2)
- SMURF2 (SMAD specific E3 ubiquitin protein ligase 2)
- OAS3 (2'-5'-oligoadenylate synthetase 3)
- RPL18 (ribosomal protein L18)
- TFPI (tissue factor pathway inhibitor)
- JUN (Jun proto-oncogene, AP-1 transcription factor subunit)
- KLF6 (KLF transcription factor 6)
- RPL5 (ribosomal protein L5)
- HSPA8 (heat shock protein family A (Hsp70) member 8)
- TRIM56 (tripartite motif containing 56)
- PLK2 (polo like kinase 2)
- H1-0 (H1.0 linker histone)
- RPLP2 (ribosomal protein lateral stalk subunit P2)
- THSD4 (thrombospondin type 1 domain containing 4)
- IFIT3 (interferon induced protein with tetratricopeptide repeats 3)
- MACF1 (microtubule actin crosslinking factor 1)
- RPL19 (ribosomal protein L19)
- DNTTIP1 (deoxynucleotidyltransferase terminal interacting protein 1)
- CSF3 (colony stimulating factor 3)

Decreased expression (100):
- SCD (stearoyl-CoA desaturase)
- DLG1 (discs large MAGUK scaffold protein 1)
- POTEF (POTE ankyrin domain family member F)
- GPRC5A (G protein-coupled receptor class C group 5 member A)
- SRGAP1 (SLIT-ROBO Rho GTPase activating protein 1)
- SEMA3C (semaphorin 3C)
- PABPC1 (poly(A) binding protein cytoplasmic 1)
- ERO1A (endoplasmic reticulum oxidoreductase 1 alpha)
- SEMA3A (semaphorin 3A)
- PTMA (prothymosin alpha)
- RPL35A (ribosomal protein L35a)
- LDHA (lactate dehydrogenase A)
- SLC4A7 (solute carrier family 4 member 7)
- IL1RAPL1 (interleukin 1 receptor accessory protein like 1)
- FTH1 (ferritin heavy chain 1)
- CADM2 (cell adhesion molecule 2)
- FTL (ferritin light chain)
- COL5A2 (collagen type V alpha 2 chain)
- PGK1 (phosphoglycerate kinase 1)
- BIRC6 (baculoviral IAP repeat containing 6)
- TANC2 (tetratricopeptide repeat, ankyrin repeat and coiled-coil containing 2)
- SMCHD1 (structural maintenance of chromosomes flexible hinge domain containing 1)
- NAMPT (nicotinamide phosphoribosyltransferase)
- PIAS2 (protein inhibitor of activated STAT 2)
- APP (amyloid beta precursor protein)
- WNK1 (WNK lysine deficient protein kinase 1)
- CENPF (centromere protein F)
- EFNA5 (ephrin A5)
- EGR1 (early growth response 1)
- HMGA1 (high mobility group AT-hook 1)
- SMC4 (structural maintenance of chromosomes 4)
- LRPPRC (leucine rich pentatricopeptide repeat containing)
- HSPA5 (heat shock protein family A (Hsp70) member 5)
- PHLDA1 (pleckstrin homology like domain family A member 1)
- PKM (pyruvate kinase M1/2)
- HNRNPU (heterogeneous nuclear ribonucleoprotein U)
- GSK3B (glycogen synthase kinase 3 beta)
- XPO1 (exportin 1)
- PRRC2B (proline rich coiled-coil 2B)
- PPP2R2A (protein phosphatase 2 regulatory subunit Balpha)
- TNS3 (tensin 3)
- WARS1 (tryptophanyl-tRNA synthetase 1)
- TSC22D1 (TSC22 domain family member 1)
- ZMYND8 (zinc finger MYND-type containing 8)
- PRKRIP1 (PRKR interacting protein 1)
- DST (dystonin)
- ACACA (acetyl-CoA carboxylase alpha)
- RTN4 (reticulon 4)
- KHDRBS1 (KH RNA binding domain containing, signal transduction associated 1)
- GCNT2 (glucosaminyl (N-acetyl) transferase 2 (I blood group))
- TAPBP (TAP binding protein)
- EPHA4 (EPH receptor A4)
- ACTG1 (actin gamma 1)
- PRKDC (protein kinase, DNA-activated, catalytic subunit)
- SRPK2 (SRSF protein kinase 2)
- ETNK1 (ethanolamine kinase 1)
- TUBB4B (tubulin beta 4B class IVb)
- CMSS1 (cms1 ribosomal small subunit homolog)
- MLLT10 (MLLT10 histone lysine methyltransferase DOT1L cofactor)
- EZR (ezrin)
- AGAP1 (ArfGAP with GTPase domain, ankyrin repeat and PH domain 1)
- DPYD (dihydropyrimidine dehydrogenase)
- TXNRD1 (thioredoxin reductase 1)
- LOC112694756 (uncharaterized LOC112694756)
- SERBP1 (SERPINE1 mRNA binding protein 1)
- GART (phosphoribosylglycinamide formyltransferase, phosphoribosylglycinamide synthetase, phosphoribosylaminoimidazole synthetase)
- WASF2 (WASP family member 2)
- FNIP1 (folliculin interacting protein 1)
- AHCTF1 (AT-hook containing transcription factor 1)
- MAP4 (microtubule associated protein 4)
- AFF4 (ALF transcription elongation factor 4)
- TIMP2 (TIMP metallopeptidase inhibitor 2)
- TTC28 (tetratricopeptide repeat domain 28)
- YBX1 (Y-box binding protein 1)
- EEF2 (eukaryotic translation elongation factor 2)
- PCBP2 (poly(rC) binding protein 2)
- CNOT1 (CCR4-NOT transcription complex subunit 1)
- RASSF8 (Ras association domain family member 8)
- PIK3C2A (phosphatidylinositol-4-phosphate 3-kinase catalytic subunit type 2 alpha)
- MATR3 (matrin 3)
- UBE3C (ubiquitin protein ligase E3C)
- P4HA1 (prolyl 4-hydroxylase subunit alpha 1)
- CFAP299 (cilia and flagella associated protein 299)
- PRDX1 (peroxiredoxin 1)
- RAPGEF6 (Rap guanine nucleotide exchange factor 6)
- OLA1 (Obg like ATPase 1)
- ZCCHC7 (zinc finger CCHC-type containing 7)
- ZNF292 (zinc finger protein 292)
- NF1 (neurofibromin 1)
- HSPD1 (heat shock protein family D (Hsp60) member 1)
- TRIO (trio Rho guanine nucleotide exchange factor)
- TOMM20 (translocase of outer mitochondrial membrane 20)
- AMBRA1 (autophagy and beclin 1 regulator 1)
- CLTC (clathrin heavy chain)
- FAF1 (Fas associated factor 1)
- SLC38A1 (solute carrier family 38 member 1)
- ALDH7A1 (aldehyde dehydrogenase 7 family member A1)
- IMMP2L (inner mitochondrial membrane peptidase subunit 2)
- SMG1 (SMG1 nonsense mediated mRNA decay associated PI3K related kinase)
- ARF6 (ARF GTPase 6)
